Gene set: venetoclax_NCI-H596
Species: Homo sapiens
Database: Harmonizome dataset Tahoe Therapeutics Tahoe 100M Perturbation Atlas
Description: venetoclax perturbation in NCI-H596 cell line (Tahoe Therapeutics)
Set type: drug perturbation
Association: gene-drug perturbation associations by differential expression of gene following drug perturbation
Measurement: gene expression by RNA-seq

Increased expression (100):
- GBE1 (1,4-alpha-glucan branching enzyme 1)
- ASPH (aspartate beta-hydroxylase)
- INTS6 (integrator complex subunit 6)
- RPL37A (ribosomal protein L37a)
- HERC4 (HECT and RLD domain containing E3 ubiquitin protein ligase 4)
- PTMA (prothymosin alpha)
- IMMP2L (inner mitochondrial membrane peptidase subunit 2)
- PRRC2C (proline rich coiled-coil 2C)
- PRELID2 (PRELI domain containing 2)
- TXNRD1 (thioredoxin reductase 1)
- RPS12 (ribosomal protein S12)
- EFNA5 (ephrin A5)
- PLCB1 (phospholipase C beta 1)
- RPLP1 (ribosomal protein lateral stalk subunit P1)
- ESYT2 (extended synaptotagmin 2)
- GOLGB1 (golgin B1)
- CDH11 (cadherin 11)
- GPHN (gephyrin)
- CD55 (CD55 molecule (Cromer blood group))
- FRMD5 (FERM domain containing 5)
- ADAMTS6 (ADAM metallopeptidase with thrombospondin type 1 motif 6)
- FTL (ferritin light chain)
- NIPBL (NIPBL cohesin loading factor)
- SERPINE2 (serpin family E member 2)
- RAD51B (RAD51 paralog B)
- NUFIP2 (nuclear FMR1 interacting protein 2)
- SRGAP1 (SLIT-ROBO Rho GTPase activating protein 1)
- RPLP2 (ribosomal protein lateral stalk subunit P2)
- MT2A (metallothionein 2A)
- FNDC3B (fibronectin type III domain containing 3B)
- KMT2C (lysine methyltransferase 2C)
- RPL26 (ribosomal protein L26)
- PCBP2 (poly(rC) binding protein 2)
- RPS14 (ribosomal protein S14)
- HSP90B1 (heat shock protein 90 beta family member 1)
- ZC3HAV1 (zinc finger CCCH-type containing, antiviral 1)
- KTN1 (kinectin 1)
- RPS5 (ribosomal protein S5)
- CANX (calnexin)
- DYRK1A (dual specificity tyrosine phosphorylation regulated kinase 1A)
- EPS8 (EGFR pathway substrate 8, signaling adaptor)
- PARP14 (poly(ADP-ribose) polymerase family member 14)
- RPS13 (ribosomal protein S13)
- PITPNC1 (phosphatidylinositol transfer protein cytoplasmic 1)
- ATXN1 (ataxin 1)
- AKAP13 (A-kinase anchoring protein 13)
- SMYD3 (SET and MYND domain containing 3)
- DNAJC5 (DnaJ heat shock protein family (Hsp40) member C5)
- AK1 (adenylate kinase 1)
- CARD16 (caspase recruitment domain family member 16)
- FHIT (fragile histidine triad diadenosine triphosphatase)
- AGAP1 (ArfGAP with GTPase domain, ankyrin repeat and PH domain 1)
- FTH1 (ferritin heavy chain 1)
- RABGEF1 (RAB guanine nucleotide exchange factor 1)
- MYOF (myoferlin)
- RPS29 (ribosomal protein S29)
- FN1 (fibronectin 1)
- PLOD2 (procollagen-lysine,2-oxoglutarate 5-dioxygenase 2)
- PCNX4 (pecanex 4)
- EXOC4 (exocyst complex component 4)
- RPL37 (ribosomal protein L37)
- PDE4D (phosphodiesterase 4D)
- KYNU (kynureninase)
- BIRC6 (baculoviral IAP repeat containing 6)
- LMO7 (LIM domain 7)
- RPL27A (ribosomal protein L27a)
- ZSWIM6 (zinc finger SWIM-type containing 6)
- CSNK1A1 (casein kinase 1 alpha 1)
- HNRNPU (heterogeneous nuclear ribonucleoprotein U)
- ERC2 (ELKS/RAB6-interacting/CAST family member 2)
- TRIO (trio Rho guanine nucleotide exchange factor)
- CTNNB1 (catenin beta 1)
- ASH1L (ASH1 like histone lysine methyltransferase)
- RPL30 (ribosomal protein L30)
- UBE2D2 (ubiquitin conjugating enzyme E2 D2)
- ITPR2 (inositol 1,4,5-trisphosphate receptor type 2)
- RPS6 (ribosomal protein S6)
- RPL9 (ribosomal protein L9)
- ROBO2 (roundabout guidance receptor 2)
- CDKAL1 (CDKAL1 threonylcarbamoyladenosine tRNA methylthiotransferase)
- LRRFIP1 (LRR binding FLII interacting protein 1)
- RPS27 (ribosomal protein S27)
- POTEF (POTE ankyrin domain family member F)
- RPS25 (ribosomal protein S25)
- NALF1 (NALCN channel auxiliary factor 1)
- PMEPA1 (prostate transmembrane protein, androgen induced 1)
- PTPRG (protein tyrosine phosphatase receptor type G)
- RPS24 (ribosomal protein S24)
- NPM1 (nucleophosmin 1)
- HELZ (helicase with zinc finger)
- MYO1E (myosin IE)
- SEMA3A (semaphorin 3A)
- HNRNPC (heterogeneous nuclear ribonucleoprotein C)
- RPL31 (ribosomal protein L31)
- AKAP9 (A-kinase anchoring protein 9)
- EIF4G3 (eukaryotic translation initiation factor 4 gamma 3)
- SMCHD1 (structural maintenance of chromosomes flexible hinge domain containing 1)
- BBX (BBX high mobility group box domain containing)
- SLTM (SAFB like transcription modulator)
- HIF1A (hypoxia inducible factor 1 subunit alpha)

Decreased expression (97):
GPC6, SLC5A3, ACTG1, NDRG1, YWHAZ, VIM, ITGB1, RB1CC1, CD2AP, NAP1L1, ARID4B, RICTOR, VMP1, PTPN12, IGFBP3, RTN4, UBR5, GAPDH, P4HA1, RPL23, ZNF292, ANKHD1, MACF1, ERRFI1, RBM25,
EIF1, DLG1, EGR1, KCNMA1, NAMPT, PTK2, CD44, CALR, RBM39, DOCK5, HSPA5, VCL, RPS8, EXT1, RAB2A, ANXA2, NFAT5, GOLGA4, MYCBP2, MAP4K4, PKM, PGK1, ALCAM, ZFAND3, PSD3,
EEF2, CDH13, NCOR1, ERO1A, SERPINE1, KMT2E, TBL1XR1, BPTF, JMJD1C, HNRNPA2B1, ASCC3, HUWE1, FOXJ3, SQSTM1, RPL15, YAP1, FLNB, ERBIN, GPBP1, TMSB10, SUPT3H, PRKCA, MATR3, RPLP0, SND1,
RPS16, ANKRD17, ARHGAP26, RPS17, NF1, ANKRD11, EZR, HSP90AB1, EIF2S2, HSPA9, ZC3H11A, HMGA2, PDIA3, RPS3, RPL38, EEF1D, RPS21, RPL12, MKLN1, DCBLD2, UBA6, DST
